Organism: Homo sapiens
Source: Harmonizome dataset LINCS L1000 CMAP CRISPR Knockout Consensus Signatures
Set type: gene perturbation
Association: gene-gene associations by differential expression of gene A following perturbation of gene B
Measurement: gene expression by L1000 assay

Increased expression (250):
RPS4Y1 NPTX2 ANPEP EIF1AY CPB1 CASP10 TMEM176B BGN FGFR3 ATP10B MT1M EIF5A GLS TMEM176A PENK SPON2 KDM5D GDF15 FST RNASE1 NUSAP1 SIRT3 F12 IFITM2 MLF1
ADI1 CARMIL1 TIMP1 ACP5 HOXC6 STAP2 REG3A HMGCS1 IGFBP2 BCAT2 TMT1A PRR7 SC5D FXYD2 IL17RB PAPSS2 GRB7 CFB AQP9 ASS1 TST TNFSF13 IL1R1 PRUNE2 PBLD
MT1E PON2 RAPGEF5 ZMIZ1 ISYNA1 DCK IFITM1 MT1G FABP1 CEACAM5 COL6A2 FKBP9 PCSK1 MT1F RAMP1 HMGB2 H1-0 COL1A2 CPT1A PDZK1IP1 COL6A1 SCRG1 GUCY1A1 AGTR1 WASHC4
PLXNB2 DOK5 SLC37A4 IFITM3 ENG ZBTB18 PDLIM2 PHTF2 MMP3 CDC42 HSD17B6 CYP2A6 MLF2 CLDN3 MCM6 NNMT DHCR24 DSE ANG NPM3 P2RX1 CBX3 SLC3A1 AGT PPP1R3C
CYP2B6 H2AX XYLT1 FBXO21 BTF3P11 LYPD1 ABAT HELLS PCK2 QPRT CANT1 REG1B ANXA4 PRKACB PID1 MCM5 MGLL CRYBG1 ABCC3 P3H2 DPYD LSM5 COLEC12 MT1H SFN
FKBP10 PMM2 RAD51AP1 PRPS2 CLEC4A LTB CEP15 PYCARD LGALS4 TMEM158 SEMA5A HEPH CPS1 DCTPP1 CYP3A4 MAOA RAB13 ACD ALOX5 COL11A1 AEBP1 KLF10 SORBS3 CHN2 TMEM45A
FCGR2B ZMYM2 ZNF217 DDX3Y CYP51A1 CD9 ACAT2 EYA1 TCF7 SLC67A1 CCL20 HMMR CHI3L1 MT1HL1 SEZ6L2 JPT1 CDH2 CTSZ HGSNAT TNFRSF1A CIAPIN1 PRELP ASGR2 GOLPH3 HEATR1
PARM1 ARL6IP1 TYMS MYB NR2F6 FAM171A1 CYP1B1 RRM2 MMP7 CES1 TRIM8 PDGFC COL6A3 H2AC25 CHST15 TMEM223 CSGALNACT1 NDFIP1 HPN S100A7 CYCS BICC1 GINS2 CEP57 SPINK1
MAGI2 SNX10 ZNF423 PIPOX LMNB1 FAR2 C1orf174 PCOLCE PTPN13 IARS2 UROD PHF20 SECTM1 COQ8A VDAC1 MCUB MSMO1 SPRR1B SUOX ERI2 RNPS1 CIB1 IL27RA SELENBP1 RAB40B
AHSG AQP3 GNG4 RACGAP1 CD209 PELI1 KRT1 LST1 DNAJC12 PGLS FGL1 SDC2 PCNA SORL1 HNRNPA0 GSDMB NCKAP1 EFNB3 ZNF544 ZFAND6 CHN1 TUBA1A NFE2 PTPRO REG1A

Decreased expression (250):
MEF2C, SCGB2A2, SCGB2A1, VLDLR, LTF, CST7, SCGB1D2, ITM2A, FABP4, GBP2, RCAN1, NRN1, GZMA, ADM, CLEC2B, SLPI, NVL, AGR2, ADAM28, GBP1, PTCH1, MECOM, ERAP2, PIK3R1, DNAJA1,
SFRP1, CCL5, CXCL9, COL7A1, AP1S2, IKZF1, COL4A5, FMO2, EYA2, DST, SERPINB8, KRT7, PODXL, AMDHD2, REEP1, KYNU, GOLGA8A, TNNC1, GZMH, ESR1, CRK, TCF4, EPCAM, NFKBIE, SFRP4,
MSX1, RGCC, BTG3, XIC, AHNAK2, ANO1, GJA1, COL15A1, OLFML2A, PRG2, GOLGA4, ZBTB38, ACKR3, ARL6IP5, PSCA, DOCK9, MYLIP, AHCYL1, CXCL8, LRRC1, DHDDS, GRIA2, FNDC3B, AIM2, HERPUD1,
CAPN6, SCPEP1, NCALD, SOX17, CAPN3, KRT15, MICA, FRS2, ID3, TGFBR3, S100P, DNAJB2, SLAMF7, CDK14, UCHL1, BMI1, ARID4B, ETS2, AKR1C3, RRAGD, ANXA3, GZMB, MYOF, COMMD3, SLC39A6,
ENO2, UBE2G2, MPPED2, PPP2R5E, ABCG1, PURA, POU4F1, KCNN4, PSAP, MLPH, LBH, GPATCH8, ECPAS, VAV3, PTGER3, PNN, PRKCH, PFKP, CLDN8, SH3BGR, DMTF1, THBD, PAM, NR1D2, RUNX1T1,
AKR1B1, TMEM260, E2F2, PFN2, PTER, GALNT12, GZMK, IFNG, PALLD, ST6GALNAC2, CYP26B1, AQP5, KRT81, IRS1, FGF13, TGFBR2, DNAJC1, UPF3B, RTCA, WEE1, SIX1, AGPS, SIDT1, COL4A6, ATF3,
PLAT, TSPAN13, NAP1L2, EIF4G3, SIK1, HOOK2, ANOS1, CD59, PHF11, PLXNC1, INHBB, ME2, DYNC1H1, IER5, ELP3, ZNF451, GSTM3, CRISP3, PDE4DIP, CSDE1, ELAPOR1, IGF1, ATP2B4, GPD1L, FGF9,
RAB4A, AKR1B10, CXCL10, ERMP1, RGS1, NKG7, MAN2A1, BAG2, GCH1, EFHD1, JAK2, KLF9, PLPP2, FAM50A, RPL10, HCRTR1, RBM25, FGF1, RNF38, NQO2, HSP90B2P, PDGFRL, NEAT1, PLEKHS1, ATP1A1,
DES, ATAD2B, CTSV, GDI2, PSMD6, BICD2, PIP, PIP4K2A, TFF1, VCP, PAK1, SCD5, SORD, NRCAM, SCUBE2, PRP4K, CXCL3, CD8A, ITPKB, NPTXR, CADPS2, MORC4, RALB, UBASH3A, CNN3,
PLCE1, TNNI1, CD200, TTC3, DLX5, CIDEC, MLLT3, LIMCH1, PLCB4, RAB11FIP1, PJA2, GATA2, PEG10, TENT5A, RNH1, SRSF10, LAIR2, VWA8, CHST2, CNPY2, APBB2, HSPG2, SEC14L1, CHST11, SPARCL1

Gene list: ADIPOR1
adiponectin receptor 1. This gene encodes a protein which acts as a receptor for adiponectin, a hormone secreted by adipocytes which regulates fatty acid catabolism and glucose levels. Binding of adiponectin to the encoded protein results in activation of an AMP-activated kinase signaling pathway which affects levels of fatty acid oxidation and insulin sensitivity. A pseudogene of this gene is located on chromosome 14. Multiple alternatively spliced transcript variants have been found for this gene. [provided by RefSeq, Mar 2014] (NCBI Entrez Gene Database, 51094)
Link: https://ncbi.nlm.nih.gov/gene/51094
